Organism: Homo sapiens
Source: Enrichr library LINCS L1000 Chem Pert Consensus Sigs
Set type: genes differentially expressed after treatment with a drug or compound
Resource: https://maayanlab.cloud/sigcom-lincs/#/Download

Up-regulated or higher (246):
ABCE1 ACOX2 ACSM3 AHR AKAP13 AKR1B1 AKR7A2 ALDH1A1 ALDH1A2 ALOX5AP AMACR AMD1 ANGPT1 APBB2 ARL6IP5 ATP11B BCHE BMI1 BNC2 BSPRY BTBD2 CAMK2N1 CAPG CAPRIN1 CAST
CCNB1 CCR1 CCT4 CD14 CD164 CD177 CD44 CD69 CDC14B CDC20 CDC42BPB CDC42EP3 CDS1 CHI3L1 CHST1 CKAP4 CLIC3 COG5 COL1A2 COL4A5 COLEC12 COPS4 CPD CRYBG1 CTBP1
CTSB CTSV CX3CR1 CXCL1 CXCL13 CXCL2 CXCL3 CXCL8 CYBB DHRS2 DLD DLGAP5 DLST DNAJC1 DPP4 DPYD DUOX2 EGFL6 EGR2 EHBP1 ELP1 EMP1 ENC1 ENO2 EPB41L1
ERAP2 FAM171A1 FAM3C FBXL5 FBXW2 FCN1 FLRT3 FOSL2 FZD7 G6PD GALNT12 GALNT7 GBP1 GCNT1 GDI2 GNA15 GOLM1 HACD1 HDDC2 HDHD3 HIRA HLA-DQA1 HMG20B HSD17B6 IDH1
IDI1 IFI16 IFRD2 IKZF1 INSIG1 IQGAP2 ITGAM IVNS1ABP KCNN2 KDM3A KHSRP KIF20A KLK2 KLK3 LAMA4 LAMB1 LAPTM5 LAT2 LCN2 LEF1 LPAR6 LRP5 LTA4H LTF MAGEA12
MAGEA3 MAGEA6 MAP2K2 MAP3K5 MAP7 MBOAT7 MDFIC MEIS2 MEOX2 MET MEX3D MGAT4A MLLT11 MLXIP MMP7 MRPS2 MSMO1 MTA1 MUC4 NAMPT NDRG1 NEBL NEK2 NID2 NMU
NOTCH2 NR1D2 NT5DC2 NUSAP1 OLFM4 PAGE4 PCLAF PCNA PCP4 PCSK1 PEA15 PFKP PGD PIK3R1 PKD2 PKM PLA2G2A PLAC8 PLBD1 PLEKHM1 PLIN3 PNKP PON3 PRAME PRC1
PREPL PRKD3 PSIP1 PSMD5 PTGER2 PTGER4 PTPA PTTG1 PTX3 QPCT RAB27A RACGAP1 RAD23B RARRES1 REXO2 RHOBTB3 RNF167 ROR1 RPP38 RPS6KC1 S100A11 S100A12 S100A8 S100A9 SALL1
SAMSN1 SCD SCG5 SEC16A SEMA4D SF3A2 SFRP1 SIDT1 SLC12A8 SLC1A1 SLC7A8 SMAGP SMC2 SORD SPTLC1 SRC SRP72 SSBP2 STAM STIMATE SVIL TARBP1 TCEAL9 TDO2 TGFB1
TKT TLE4 TLK2 TMEM158 TMPRSS2 TOP2A TP53I3 TPD52L1 TPM4 TRAPPC3 TRIP6 TUBB3 TUBB4B TXNDC9 UBE2E1 UCHL1 VCAN VLDLR XYLT1 YME1L1 YWHAQ

Down-regulated or lower (247):
ABCC5, ABLIM1, ACKR1, ACKR3, ACSL4, ADCY9, ADIPOQ, ADIRF, AKAP1, AKAP12, AKAP8L, ALCAM, ALPL, ANO1, APOD, APOLD1, AQP1, AQP3, AREG, ASPN, ASS1, ATG3, ATP5MC1, ATP8B1, AVL9,
AVPI1, AZGP1, C2CD2, C3, CAMSAP2, CAVIN3, CCL19, CCL21, CD36, CDH1, CDKN1A, CDKN1B, CFD, CFH, CGA, CHMP4A, CHST15, CLEC3B, CLGN, CLU, COL15A1, COL6A2, COX7A1, COX7A2, CPE,
CRIP1, CSRP2, CXCL12, CXCL14, CYBA, CYCS, CYFIP2, DCLK1, DCXR, DDIT3, DDX60, DEFB1, DIO1, DKK1, DNAJA3, DOCK4, E2F2, EEF1A2, EIF1AY, EIF2S3, ELN, ESR1, EZR, FABP4, FABP5,
FBXL12, FBXO21, FBXW12, FGFR1, FST, GAS6, GDF15, GGCT, GLA, GPER1, GPX3, GPX7, GREM1, GSTM3, HAL, HAUS2, HELLS, HERC5, HERC6, HEY1, HILPDA, HLA-DOB, HMGN3, HOXD1, HSD17B2,
HSPB8, IFI27, IFI44, IFI44L, IFI6, IFIT1, IFIT2, IFIT3, IFITM1, IGFBP4, IGFBP5, IL11, IL1R1, IL6R, IRF7, ISG15, ISG20, JAG1, JMJD6, KBTBD2, KDM5D, KIAA0040, KLHL21, KRT1, KRT14,
KRT23, KRT5, LGALS3BP, LHFPL6, LPL, LSM5, MAGED2, MCAM, MFAP4, MICB, MMD, MNAT1, MSX1, MT1E, MT1F, MT1G, MT1H, MT1HL1, MT1M, MT1X, MT2A, MTCL1, MX1, MX2, NAT1,
NFATC1, NFE2L1, NFIB, NME3, NPY1R, NUTF2, OAS3, OLFM1, P2RY14, PCDH17, PCK1, PDE2A, PDGFA, PDGFD, PDZD2, PENK, PFKFB3, PITPNB, PLA2G4C, PLAAT3, PLIN1, PLPPR4, PLVAP, PSMA7, PSMB10,
PSPC1, PTP4A2, PTP4A3, PYCARD, RAB21, RAMP3, RAPGEF5, RASSF2, RGCC, RNASE1, RPS27L, RRAD, RSAD2, RTN2, SAMD4A, SCGB1D2, SCGB2A1, SCGB2A2, SDC3, SDCBP, SERPINA5, SH2B2, SLC12A2, SLC16A6, SLC20A1,
SLC25A14, SLC30A1, SLC38A1, SNX11, SP110, SPARCL1, SPRY4, SSR3, SST, STC2, STK10, SYBU, SYNGR2, TAGLN, TBXA2R, TERF2IP, TFF3, TGFA, TIMP1, TIMP3, TM7SF2, TMEM140, TMEM204, TMT1A, TNFRSF10B,
TNFRSF25, TNIP1, TNS3, TOB1, TPPP3, TPSAB1, TPSB2, TRIM8, TSPAN3, TSPAN7, TYRP1, UCP2, UFM1, UTP14A, VAV3, WFDC1, WSB2, ZBTB18, ZNF160, ZNF586, ZNF611, ZNF721

Set: Nisoxetine
